Organism: Homo sapiens
Source: Enrichr library LINCS L1000 Chem Pert
Set type: genes differentially expressed after treatment with a drug or compound
Resource: https://clue.io/

Up-regulated or higher (71):
S100A2, KRT19, ADORA2B, TIMP3, PTX3, CD44, HLA-DQB1, COMP, NBL1, SLC16A3, NOTCH1, SOWAHC, DHRS2, LAMB1, HSPA1A, PRR7, BTG3, ENO2, COL6A2, PLTP, DUSP7, PMP22, KRT17, CXCL1, CCL2,
IL6, ZFP36L2, PHLDA2, SERPINE1, PRNP, CDH1, ACKR3, PLAT, SDC4, GAL, ICAM1, FOSL1, CBR3, VCAM1, C3, FBLN1, CXCL8, NFKBIA, CAVIN1, PPIF, GAS6, IMPDH2, ID1, RCAN1, RBM34,
VDR, UTP14A, SPHK1, MMP14, FN1, IL7R, CCL20, GPM6B, CCN2, MAFF, THBS1, TNFAIP3, CCN1, FABP4, COL6A1, GREM1, MMP12, TLCD3A, MECOM, SLC6A8, JUN

Down-regulated or lower (94):
- ACAA2 (acetyl-CoA acyltransferase 2)
- ADA2 (adenosine deaminase 2)
- ADI1 (acireductone dioxygenase 1)
- ALDH2 (aldehyde dehydrogenase 2 family member)
- ALOX5 (arachidonate 5-lipoxygenase)
- AQP3 (aquaporin 3 (Gill blood group))
- ARG1 (arginase 1)
- ARHGEF12 (Rho guanine nucleotide exchange factor 12)
- ATF5 (activating transcription factor 5)
- AZGP1 (alpha-2-glycoprotein 1, zinc-binding)
- BAMBI (BMP and activin membrane bound inhibitor)
- BLOC1S1 (biogenesis of lysosomal organelles complex 1 subunit 1)
- BNIP3L (BCL2 interacting protein 3 like)
- CAPNS1 (calpain small subunit 1)
- CCNB2 (cyclin B2)
- CD14 (CD14 molecule)
- CDK19 (cyclin dependent kinase 19)
- CDKN1C (cyclin dependent kinase inhibitor 1C)
- CDKN2C (cyclin dependent kinase inhibitor 2C)
- CEACAM6 (CEA cell adhesion molecule 6)
- CFI (complement factor I)
- CFLAR (CASP8 and FADD like apoptosis regulator)
- CHN2 (chimerin 2)
- CITED2 (Cbp/p300 interacting transactivator with ED-rich tail 2)
- CLU (clusterin)
- COL1A2 (collagen type I alpha 2 chain)
- COL5A2 (collagen type V alpha 2 chain)
- CRYM (crystallin mu)
- DBI (diazepam binding inhibitor, acyl-CoA binding protein)
- DLGAP5 (DLG associated protein 5)
- DMXL2 (Dmx like 2)
- FGFR4 (fibroblast growth factor receptor 4)
- GALC (galactosylceramidase)
- GATM (glycine amidinotransferase)
- GLRX (glutaredoxin)
- GSTA4 (glutathione S-transferase alpha 4)
- GUSBP11 (GUSB pseudogene 11)
- GYG1 (glycogenin 1)
- HDAC6 (histone deacetylase 6)
- HERPUD1 (homocysteine inducible ER protein with ubiquitin like domain 1)
- HOXC6 (homeobox C6)
- HPGD (15-hydroxyprostaglandin dehydrogenase)
- ID2 (inhibitor of DNA binding 2)
- ID4 (inhibitor of DNA binding 4)
- IFI27 (interferon alpha inducible protein 27)
- IFI44 (interferon induced protein 44)
- IFI44L (interferon induced protein 44 like)
- IFI6 (interferon alpha inducible protein 6)
- IFIT1 (interferon induced protein with tetratricopeptide repeats 1)
- IGKC (immunoglobulin kappa constant)
- IGL (immunoglobulin lambda locus)
- IGLL3P (immunoglobulin lambda like polypeptide 3, pseudogene)
- ISG15 (ISG15 ubiquitin like modifier)
- ITM2A (integral membrane protein 2A)
- JADE2 (jade family PHD finger 2)
- JCHAIN (joining chain of multimeric IgA and IgM)
- JPT1 (Jupiter microtubule associated homolog 1)
- LGR4 (leucine rich repeat containing G protein-coupled receptor 4)
- LUM (lumican)
- MAFB (MAF bZIP transcription factor B)
- ME1 (malic enzyme 1)
- MT1E (metallothionein 1E)
- NFIB (nuclear factor I B)
- NIBAN1 (niban apoptosis regulator 1)
- NMI (N-myc and STAT interactor)
- NREP (neuronal regeneration related protein)
- OAS1 (2'-5'-oligoadenylate synthetase 1)
- PAIP1 (poly(A) binding protein interacting protein 1)
- PCK2 (phosphoenolpyruvate carboxykinase 2, mitochondrial)
- PLAAT3 (phospholipase A and acyltransferase 3)
- PLBD1 (phospholipase B domain containing 1)
- POLD4 (DNA polymerase delta 4, accessory subunit)
- PON3 (paraoxonase 3)
- PRDX4 (peroxiredoxin 4)
- PSMD8 (proteasome 26S subunit, non-ATPase 8)
- RELN (reelin)
- RGS17 (regulator of G protein signaling 17)
- RHOBTB3 (Rho related BTB domain containing 3)
- SGK1 (serum/glucocorticoid regulated kinase 1)
- SLC1A1 (solute carrier family 1 member 1)
- SMARCA1 (SNF2 related chromatin remodeling ATPase 1)
- SMC4 (structural maintenance of chromosomes 4)
- SNAP25 (synaptosome associated protein 25)
- ST3GAL5 (ST3 beta-galactoside alpha-2,3-sialyltransferase 5)
- STMN1 (stathmin 1)
- TESC (tescalcin)
- TF (transferrin)
- TFPI (tissue factor pathway inhibitor)
- TIMP1 (TIMP metallopeptidase inhibitor 1)
- TMEM176A (transmembrane protein 176A)
- TMSB15A (thymosin beta 15A)
- TPM1 (tropomyosin 1)
- UCHL1 (ubiquitin C-terminal hydrolase L1)
- UCP2 (uncoupling protein 2)

Gene list: LJP006 A549 24H-BMS-387032-0.12
